Gene list: CPC006 HA1E 6H-pf 750-80.0
Species: Homo sapiens
Database: Enrichr library LINCS L1000 Chem Pert
Set type: genes differentially expressed after treatment with a drug or compound
Resource: https://clue.io/

Up-regulated or higher (36):
ABCA4, ADCY2, ADH5, APBA1, ARIH1, ASRGL1, BIRC2, C2CD5, C5, CEP76, CPD, CTF1, CYP2W1, DCK, ERG, ETF1, FAIM, FLJ42627, FOXG1, GABRP, GRN, IGHM, MAIP1, PLCE1, PTK2B,
RBM15B, RFX1, RFX5, RIMS2, SLC14A2, SLC22A1, SNCA, SPINK2, SSTR3, TLCD3A, TMEM267

Down-regulated or lower (7):
CPNE6, XBP1, ALDH18A1, MYO1F, MPP3, CARMIL1, AMDHD2
